BRD-K16189898_CHIR-99021_MCF7_3_h_10_um
Homo sapiens, Harmonizome dataset LINCS L1000 CMAP Signatures of Differentially Expressed Genes for Small Molecules

Set type: small molecule perturbation
Association: gene-small molecule associations by differential expression of gene following small molecule perturbation
Measurement: gene expression by L1000 assay

Increased expression (45):
1060P11.3, ALOX5AP, ANOS1, BCL2A1, BHLHE40, BTG3, CA2, CHI3L1, CHN1, CXCL14, CXCR4, CYP1B1, DDIT4, EGR1, EMP3, ENO1, EPHB2, F3, FASTKD5, FHL1, HBEGF, ID1, IFRD1, ITM2C, KCTD12,
KLF10, LGALS1, LRP4, MMP9, MT1M, ODC1, PLBD1, PSAP, RPL37A, SATB2, SERPINB7, SERPINF1, SLC39A8, SORL1, TIPARP, TOB1, TPSAB1, TPSB2, TUBB2B, VEGFA

Decreased expression (61):
- SH3BP4 (SH3 domain binding protein 4)
- APPBP2 (amyloid beta precursor protein binding protein 2)
- VAV3 (vav guanine nucleotide exchange factor 3)
- PEG10 (paternally expressed 10)
- SNAP25 (synaptosome associated protein 25)
- FGG (fibrinogen gamma chain)
- IGFBP5 (insulin like growth factor binding protein 5)
- CD200 (CD200 molecule)
- BEX1 (brain expressed X-linked 1)
- RARRES1 (retinoic acid receptor responder 1)
- SULF1 (sulfatase 1)
- LOC100505650
- FTO (FTO alpha-ketoglutarate dependent dioxygenase)
- SLC25A46 (solute carrier family 25 member 46)
- EPB41L1 (erythrocyte membrane protein band 4.1 like 1)
- SLC24A3 (solute carrier family 24 member 3)
- CMAHP (cytidine monophospho-N-acetylneuraminic acid hydroxylase, pseudogene)
- NPY1R (neuropeptide Y receptor Y1)
- TPM4 (tropomyosin 4)
- DEFB1 (defensin beta 1)
- MAN1A1 (mannosidase alpha class 1A member 1)
- PBX1 (PBX homeobox 1)
- ETV1 (ETS variant transcription factor 1)
- TBC1D9 (TBC1 domain family member 9)
- NID2 (nidogen 2)
- TSPYL5 (TSPY like 5)
- FGB (fibrinogen beta chain)
- NUP62 (nucleoporin 62)
- OXA1L (OXA1L mitochondrial inner membrane insertase)
- KRAS (KRas proto-oncogene, GTPase)
- SERINC5 (serine incorporator 5)
- DHRS2 (dehydrogenase/reductase 2)
- MUC5B (mucin 5B, oligomeric mucus/gel-forming)
- MAST4 (microtubule associated serine/threonine kinase family member 4)
- CCNF (cyclin F)
- MYLK (myosin light chain kinase)
- RFX5 (regulatory factor X5)
- SLC38A2 (solute carrier family 38 member 2)
- AKAP7 (A-kinase anchoring protein 7)
- ABCC5 (ATP binding cassette subfamily C member 5)
- TERF2 (telomeric repeat binding factor 2)
- PXDN (peroxidasin)
- ZNF451 (zinc finger protein 451)
- JADE2 (jade family PHD finger 2)
- CACNA1A (calcium voltage-gated channel subunit alpha1 A)
- LTF (lactotransferrin)
- DKK1 (dickkopf Wnt signaling pathway inhibitor 1)
- SORBS2 (sorbin and SH3 domain containing 2)
- STC1 (stanniocalcin 1)
- LDB2 (LIM domain binding 2)
- DLK1 (delta like non-canonical Notch ligand 1)
- SCNN1A (sodium channel epithelial 1 subunit alpha)
- HMGA2 (high mobility group AT-hook 2)
- NT5E (5'-nucleotidase ecto)
- PDZK1 (PDZ domain containing 1)
- ARID5B (AT-rich interaction domain 5B)
- NRN1 (neuritin 1)
- TCF4 (transcription factor 4)
- TFAP2A (transcription factor AP-2 alpha)
- COL1A2 (collagen type I alpha 2 chain)
- MYO5C (myosin VC)
